Organism: Rattus norvegicus
Source: Enrichr library Drug Perturbations from GEO
Set type: genes differentially expressed after treatment with a drug or compound
Resource: http://www.ncbi.nlm.nih.gov/geo/

Up-regulated or higher (367):
Crispld2, Rab26, Hipk2, Cpxm2, Nexmif, Stab1, Plvap, Pitx2, Zranb1, Nts, Bcar3, Abcd3, Bbx, Mia, Calb2, Il1r2, Prune2, Arsk, Lpal2, Tyw2, Clca1, Qki, Med19, Emcn, Ogn,
Tmsb15b2, Pdpk1, A2ml1, Slc7a11, Rgcc, Prss23, Dscam, Zfand2a, Slc26a1, Noct, Col4a2, Rgs5, Larp6, Slc38a2, Traf6, Cavin2, Slc25a52, Dysf, Papss2, Mbtd1, Sack1d, Unc5b, Tafa4, Pcdhb9, Socs3,
Slu7, Cwh43, Mup5, Hbb-bt, Arid4a, Col9a3, Kiaa1958, Folr1, Etl4, Arg1, Nr4a2, Bcl6, Slc22a3, Coxfa4l3, Tsc22d2, Nfkbia, Faim2, Gpx3, Igf1r, Dnase1, Kcne1, Unc13c, Lrrc15, Glal, Fam110c,
Adgrl4, Phactr1, Cyyr1, Mllt3, Eif5b, Mobp, Nfil3, Mbp, Ifit1, Lrg1, Ppp1r12a, Maff, Aass, Septin4, Lrrc58, Ubn1, Aspa, Etv1, Loricrin, Depp1, Pou2f1, Ccrl2, Errfi1, Sgk1, Cldn5,
Col10a1, Slc25a15, Olr1271, Acsbg1, Csrnp1, Slc15a1, Slc40a1, Nfe2, LOC363306, Pcdhga9, Fabp7, Herpud1, Ednrb, Ddit4, Cmah, Slc37a2, Mup18, Fndc1, Brpf1, Tek, Mmel1, Kcnb1, Entpd5, Mgp, Pbrm1,
Prp2l2, Klrc1, Slco1c1, Cped1, G0s2, Tfrc, Rhd, Gulp1, Ikzf5, Crem, Tpr, Esm1, Cacna2d1, Gpr15lg, Fbp1, Runx1, Fcgbp, Glrx, Mrc1, Larp4b, Nek1, Erg, Ablim2, Egr2, Irs2,
Scn7a, Grem1, Per1, Wee1, Engase, Pde4b, Abcc9, Ca2, Bex4, Pdzrn3, Zfp521, Map3k8, Aqp1, Tmem252, Gnb1, Rell1, Tsn, Klf9, Aard, Gpr85, Tm4sf1, Ttc3, Sdcbp2, Zdhhc20, Egf,
Mcpt8l2, Tmed5, Cyp1b1, Slc31a2, Alas1, Fa2h, Art3, Clec14a, S100b, Phlda1, Pim3, Krt1, Sval2, Abcg2, Fam180a, Obp3, Prkrip1, Zfp281, Mfap4, LOC100912727, S100a9, Wdfy1, Gadd45b, Hmox1, Itga1,
Ms4a1, LOC501038, Dmrtc1c1, Mcl1, Atrx, Slc39a8, Amd1, Tmem47, S100a8, LOC100362449, Tnmd, Tob2, LOC100912470, Vcam1, Cldn1, Col4a1, Chrdl1, Cldn11, Samd4a, Plp1, Rarres2, Grem2, Abca8a, Penk, Csn3,
Armcx5, Klf15, Fmod, Or8g23, Spt1, Nrp1, Aspn, Fnip1, Lgals7, Slc9a3, Nufip2, Atf3, Cilp2, Klk1, Arhgap5, Asb1, Pcf11, Timeless, Dgke, Chrna9, Zbtb35, Btg2, Esam, Pip, Slc17a5,
Ccdc39, Tcim, LOC100361467, Calb1, Clec11a, Igfbp7, Tsc22d3, Ccl3, Pycr1, Gadd45g, Rasl11b, Napb, Thy1, Sult1d1, Mt2, Cdk9, Timp3, Sult1a1, Ambn, Lum, Azgp1, Il1b, Ppp2r3a, Il7r, Pcdh19,
Per2, Nr4a3, Pbsn, Pum1, Enpp2, Rnase3, Ccl4, Dusp10, Gdf10, Cartpt, Or10g1b, SLCO1A2, Trim54, Pecam1, Rbm47, Stfa2l3, Slc25a33, Nr4a1, Cxcl2, Bhlha15, Sparcl1, C18h5orf46, Ccn2, Zbtb41, Acta2,
Cytl1, Cdc73, Fosb, Hs6st1, Coq10b, Atp2b1, Fam25a, Bdh2, Akap12, C1s, Scgb2a1, Fam13a, Colec12, SETD8-PS1, Amelx, Moxd1, Csn2, Tlk1, Kcnn4, Mia3, Abcc1, Kras, LOC687839, Gjb6, Defb1,
Prss32, LOC100912222, Slc25a51, Ccr1, Klf13, Clmp, Hspa13, Cebpd, Cldn10, LOC100360174, Cd302, Ratnp-3b, Srgn, Vwf, LOC259245, Id3, Myrip, Mup4l1, Apod, Sv2b, Ninj2, Tagln, Reck, Tmem33, Zfp36,
Robo2, Kank3, Ptgs2, Inhca, S100g, Dbp, Krt10, Snx13, Elf5, Adcy9, Elovl2, Atp1a2, Ca6, Egr1, Rbms1, Kiaa0319, Krt13

Down-regulated or lower (233):
Serpina3n, LOC100361900, Tmem139, Six1, Slc45a3, A2m, Bmal1, Dnajb3, Lce3fl1, Irak3, C13h2orf76, Hey2, Mogs, C16h10orf53, Dll1, Dpys, Ly6g6c, Rassf5, Lrrc18, Rnf6, Zfp322a, Mitd1, Ly6c, Gsr, Txlna,
S100a7a, Cfi, Erich2, Spc25, Ifi44l, LOC100359980, Sox15, Klk10, Ooep, Ppwd1, Kctd11, Galnt6, Pou2af1, Lsr, Hps6, Vit, Hes6, Casp2, Pik3c2g, Bub1, Lca5, Xdh, RGD1562704, Oas1a, Chodl,
Upk3bl1, Xcl1, Dact2, Ncam2, Pcdh8, Sqle, LOC290071, Spdef, Tor4a, Ptges, Hdc, Epha2, Fgfbp1, Hdhd3, Tmprss11d, Evi2a, Cxcl6, Myl1, Gsn, HIST1H2BH, Irf7, Mmp12, Parpbp, Ripply1, Map3k1,
Ms4a8, Sertad4, Sfrp2, Pfkp, Irgm, LOC362795, Pitx1, Itgal, Pou2af3, Lrrc51, S100a5, Calml3, Usp18, Ckap2, Muc5ac, Sdr42e1, Rsph10b, Lypd6b, Wdr89, Aldh3b1, Galnt4, Tekt4, Krt19, Enpp3, Metrnl,
Plekhh3, Kng2, Larp4-ps1, Tgm1, Lgals3bp, Eps8l1, Ccdc34, Inhbb, LOC366772, Phlda3, Resp18, Pgam2, Isg15, Or7a38c, Mx1, Trpv4, Prss30, Med24, Rtp4, Sln, Inava, Aacs, Srek1, Rprm, Slc13a2,
Foxe1, Lpar6, Gpsm2, Crlf1, Zfp64, Cfc1, Ltb, Or2b2, Gstcd, C15h14orf93, Ect2, Dnai7, Pvalb, Edem2, Asf1b, Btbd2, Pwwp3a, LOC100361455, Alox12, Evi2b, Cldn2, C3, Cdhr4, Chi3l1, Kif20b,
Cimip4, Ccl21, Cc2d2a, Acp5, Ccno, Slurp2, Rab38, RGD1565629, Polr1a, Fam227a, LOC691289, Calcb, Stat6, Ccnb2, Nadsyn1, Pdzph1, Tchh, Gramd1b, Tmem59l, Chst1, Foxa3, Hsd17b2, Ccdc17, Pcp4l1, C5h1orf210,
Cgref1, Ajuba, Cct6a, Cdk1, Tekt3, Osr2, Cldn22, Ska1, Ccp110, LOC683399, Qpct, RGD1311300, Bcat2, Nme6, Rassf10, Lgalsl, Pdia4, Cdkn3, Ifgga2l1, Mak, Rbm11, Plk4, Mapk15, Zfp867, Dok1,
Mamdc2, Trmt1l, Cpm, Bfsp1, Naa40, Hs3st6, H6pd, Hmgcs1, LOC100361349, Pwwp2b, Eml2, Ccdc78, Cfb, Mid1, Psmb8, Meig1, Ace2, Cdca3, Sox11, Clec4a, Stfa3, Emx2, Crip1, Cpne2, Thnsl1,
Dmrt2, LOC688261, Slc6a6, Gnb1l, Krt17, Heatr4, Tnni2, Cxcl13

Gene set: formaldehyde 712 rat GSE7002 sample 3541
Study: GSE7002
